Screen: Cell-essential genes in KP-1N
Species: Homo sapiens
Database: BioGRID ORCS
Description: Genes with a Scaled Bayesian Factor (BF) greater than 0 were identified as fitness genes (hits) for this cell line in this CRISPR screen. The modified BAGEL analysis computed gene-level BFs by the sgRNAs by averaging them instead of summing them. A 5% FDR threshold was used.
Cells: KP-1N (Pancreatic Cancer Cell Line)
Setup: Timecourse, 14 Days
Phenotype: cell proliferation
Library: Human CRISPR Library v.1.1 (CRISPRn, knockout, Cas9)
Format: Pool, negative selection
Genes scored: 17995
Analysis: BAGEL
Hit criterion: Score.1 (Bayes Factor) > 0.0
Study: Behan FM (2019), PMID 30971826

Hits (1707):
RPL36, RPL34, RPL32, RPL31, RPL30, RPL3, RPL27A, RPL26, RPL23, RPL21, RPL19, RPL18A, RPL17, RPL15, RPL13, RPL12, RPL11, RPA3, RPA1, RGPD6, RANGAP1, RAN, PUF60, PSMD12, PSMD11,
PSMB6, PSMB4, PSMB3, PSMA7, PSMA6, PSMA5, PSMA3, PSMA2, PRPF38A, PRPF31, PRPF19, PRMT5, PRMT1, PRELID1, PPWD1, PPP2CA, PPIL2, POLR3B, POLR3A, POLR2K, POLR2F, POLR2B, POLR2A, POLD1, PHF5A,
PHB2, PHB1, PCNA, OGT, NUTF2, NUP93, NUP133, NSF, NPIPA5, SNU13, NEDD8, NEDD1, NCBP2, NCBP1, NARS1, CIAO3, MPHOSPH10, MED6, MED4, MED22, MED20, MED14, MED11, MDN1, MAK16,
LYRM4, LSM5, LSM3, LSM2, LRR1, LONP1, KIN, KIF23, KIF11, KAT8, KARS1, IGBP1, IARS1, HSPA9, HMGCS1, H2BC15, H2BC9, H2BC7, HINFP, GTPBP4, GTF2E2, GINS4, GINS2, GAPDH, FAU,
FAM86B1, ERH, ERCC3, EPRS1, EIF1AX, EEF2, DTL, DHDDS, DDX56, DARS1, CTCF, CSE1L, COPS5, COPB2, CHMP7, CDT1, CDK1, CDC7, CDC27, CDC16, CCT6A, CCT3, CCNK, YJU2, BCL2L2-PABPN1,
BANF1, ATP6V0D1, ATP6V0C, ATP2A2, ARIH1, ANAPC10, ANAPC1, ALDOA, ACTR10, ABCE1, AARS1, YARS1, WEE1, WDR77, VPS25, VCP, USP39, UPF2, UBL5, UBE2I, UBA52, TXNL4B, POLR1F, TMED10, TICRR,
THOC2, TCP1, SUPT16H, SS18L2, SRSF3, SRSF2, SRP54, SPDL1, SPC24, SNRPG, SNRPF, SNRPE, SNRPD3, SNRPD1, SNRPA1, SMU1, SMG6, SLU7, PRELID3B, SF3B5, SF3B3, SF3B6, SF1, SEC13, SARS1,
RUVBL2, RRN3, RRM1, RPSA, RPS8, RPS7, RPS4X, RPS3, RPS29, RPS28, RPS23, RPS21, RPS20, RPS19, RPS18, RPS15A, RPS15, RPS14, RPS12, RPS11, RPL7A, RPL7, RPL6, RPL5, RPL37A,
TIMM13, RTF2, PLK1, INTS9, SRSF7, PSMD6, GPN2, GTF2E1, LUC7L3, PAFAH1B1, HEATR1, PCBP2, UXT, SF3B4, NAA50, PSMD2, RPP38, CDK7, RPAP1, TBL3, NUP155, INTS11, RPL38, ARL2, SBDS,
SART3, MED30, GINS1, USP5, CDK9, RNF20, BRF2, LSM7, SNRNP25, RCC1, RBX1, MCM3AP, NOP16, NIP7, EIF2S3, DDX54, NOP58, EIF3CL, POLR2C, VPS28, UFD1, MAD2L1, MED28, XAB2, RBMX,
PSMC3, EIF4A3, GYPE, NIFK, CDC23, CPSF3, U2AF1, MAT2A, DBR1, ORC6, RPLP1, SNUPN, HNRNPL, DYNLRB1, CCT8, HNRNPK, GOSR2, MCM7, NUP50, TSR2, POLR3K, PRPF4, SRP19, SEC61A1, TIMM23,
TOP2A, NPLOC4, COPB1, AURKB, MTBP, EIF4A1, TAF6, UBTF, COPS2, CTDP1, EIF3B, GTF2B, UTP4, SNRPD2, EIF3D, TANGO6, MAGOH, HAUS5, TRMT112, HAUS4, PSMB2, CHMP2A, POLR3H, DHX15, WDR43,
ATP6V1B2, PPIL4, EXOSC4, RPL23A, HAUS6, DDX47, RPL8, COG3, TUBGCP3, MFAP1, LTO1, THAP1, RHEB, TSG101, NAT10, DAD1, PCID2, COPS6, SCFD1, NRDE2, RBM17, MFN2, CKAP5, FBXO5, SEM1,
HSPE1, POLR2E, PRPF40A, RAC1, CAPZB, PGD, PCBP1, COPG1, HAUS1, CRNKL1, SACM1L, RRS1, H2BC3, DYNC1I2, SEH1L, TUBB, WDHD1, RACGAP1, KANSL2, SUPT5H, SNAPC3, ALYREF, NAA38, XRN2, ALG2,
RPS5, PLK4, NAPA, RPL24, RPLP2, CHMP6, RPF2, PAK1IP1, GPI, FNTA, SMC4, AQR, TTC1, RACK1, PHAX, TONSL, RIOK1, POP5, RPL13A, ERCC2, KRAS, PRAMEF5, BRD2, TEX10, EEF1A1,
TAF1C, PSMC4, ATP6V1A, MIS12, PSMB5, CCNA2, PPP4C, RPL7L1, BIRC5, NUBP1, COPS8, NUP205, MYC, TSR1, RSL24D1, EXOSC6, ITGB5, PSMG4, PPP1R10, SF3A3, AFG3L2, PPIAL4G, DHX33, ALG1L1P, NUCLEOLIN,
QARS1, SNW1, PAM16, TUBGCP4, DNM2, LSM4, SCD, CDC20, NUP85, SAMM50, SRSF11, GNL3, NUDT21, CLP1, EIF3A, RPLP0, ACTR2, RAE1, PSMB1, PRPF8, DHX37, MED27, POTEM, WDR33, WBP11,
TRAPPC3, ECD, CNOT3, RPL10A, PKMYT1, ABCB7, PRAMEF6, PPIA, DDB1, SKP1, SYMPK, SRBD1, POLR2G, CARS1, STX18, TBC1D3F, BRIX1, VARS1, DNAJA3, CHEK1, TMSB4Y, DIMT1, LCE1E, NUP214, XRCC6,
NUS1, KCMF1, DDX41, CDC5L, UBA1, ELAC2, CCND1, SKAP2, POP1, WDR18, EXOSC2, CENPE, TFIP11, ESPL1, UBE2M, RRP9, MCM2, THOC5, TOPBP1, DKC1, NCAPD2, RPL35, TRAPPC1, SPC25, CDK6,
NUF2, ISG20L2, COPZ1, TTC27, TPR, RINT1, SLC7A6OS, IPO13, TUBGCP6, BYSL, BCAS2, DHX8, NUP153, LAS1L, SDAD1, GUK1, RCL1, EIF2B4, SNAPC1, DDX3X, YEATS4, EXOSC9, SF3B2, BMS1, BUD23,
NCAPG, ATP6V1C1, EIF3F, EIF2B3, ELOC, RPL36A, TUBG1, EFTUD2, BOP1, SNRNP200, PRPF38B, PPP1R8, DONSON, GPN1, FARSB, NSA2, POLR2D, DBF4, TRNT1, NUP88, ENY2, ANAPC2, PWP2, PSMC6, GGTLC2,
ABT1, NSMCE2, POLR2H, TNPO3, LARS1, USPL1, PSMD3, RBBP5, PES1, BRF1, SMC6, RARS1, CPSF2, RFC5, SEC61G, DDA1, RSL1D1, SSRP1, CHAF1B, GTF3C1, H2AC14, LETM1, THOC3, RPL27, EIF6,
RHOQ, SOD1, RPA2, TRIAP1, NOL6, ACTR1A, TBCB, SNRPB, PLRG1, HCFC1, EIF2B5, SMC5, POLA2, MRPL34, TRAPPC8, MED31, HAUS3, CDC45, DDX24, CDC123, BUB3, UPF1, PFDN6, ZCCHC9, TSLIG1,
TUBGCP2, KPNB1, ATP6V1E1, AHCTF1, EXOSC3, TUBGCP5, POP4, SRSF1, CDK11A, TPX2, MRPS10, DDOST, PABPN1, MARS1, EXOSC7, BNIP1, PNN, TOP1, PRR13, SDE2, PRIM1, CDC42, TUBA1B, COPA, PDCD7,
LEMD2, NOP56, CENPC, CLNS1A, NCAPH2, ILF3, HAUS7, PPP1R12A, RBM10, NAA15, ARGLU1, CNOT1, RPS9, RPL4, U2SURP, POLR3E, ZNHIT2, RBM25, DDX20, POLR1B, CCT4, RPL18, EIF3I, TUT1, UROD,
URI1, TXNL4A, SNAPC2, SF3A2, RNMT, RABGGTB, PSMD14, PSMD13, PSMB7, FARSA, EIF2S1, DDX10, CDC73, CCT2, VDAC1, RNPC3, MVK, TRAPPC11, HMGCR, WARS1, ALG14, TOMM22, WAC, NLE1, YBX1,
IMP3, DDX18, ANKLE2, CRCP, RBBP6, SNRPB2, RIOK2, ISCU, ATP6V1G1, CHERP, DYNC1H1, DHX36, GPS1, SPOUT1, CCT7, RPL14, NGDN, PCYT1A, SSU72, DCTN6, MTREX, BUD31, UTP20, POMP, POLR1C,
VRK1, GRPEL1, RPS27A, TAF1A, DUT, POLR2I, EIF1AD, UTP11, COG1, SRPRA, ACTL6A, EIF2B2, PSMA1, SNRNP35, CDC37, PSMD7, CHCHD4, INTS4, CTNNBL1, GNL3L, LSM11, POLR2L, NOL10, ARCN1, SNF8,
PSMD4, CHAF1A, RBBP8, DDX21, LSG1, RFC2, PSMA4, NKAP, TARDBP, COPS4, LTV1, ATP5F1A, RBBP4, CFAP298, RPL22, HARS1, WTAP, NUP160, CCNB1, WDR75, ALG11, DPY30, RMP64, MCM5, MTOR,
SMG5, FSAF1, UTP25, GMPPB, ZNG1A, CMTR1, CCNH, SPRTN, SF3B1, ARF4, SNRNP70, DCTN2, PGGT1B, TRAPPC5, AATF, GTF2A2, SRP68, ACTR6, KRTAP5-10, WDR70, AAMP, ECT2, SKA1, RPS16, YKT6,
PFDN2, SAP18, ATP6V1H, ITGAV, RPS13, WDR82, RUVBL1, PPP1CB, H2BC4, FAM32A, PPAN, DHX16, MEPCE, PGAM4, SPCS3, NOL9, RRP12, CWC22, SGO1, NUP62, HNRNPC, PDCD11, CDC6, MED26, CDC26,
WDR3, NOB1, RPP14, ATP5MG, THOC7, AKIRIN2, POLD3, ETF1, RAD51, TOMM20, NRF1, TUBA1C, MCRS1, EIF5A, NSL1, NUP58, FIP1L1, NOL12, GEMIN4, SLC35B1, H2AC15, FNBP4, SMG1, GEMIN7, TARS1,
SIN3A, GTF2H2, DMAP1, SUPT6H, AKR1B15, EXOSC5, ATP5F1D, U2AF2, SRCAP, TAF1, POLR3F, GTF2F2, PSMD1, BRD4, ZPR1, WDR25, MT1E, UBB, SAP30BP, EIF3C, ESS2, YAE1, PREB, RBM19, ANAPC4,
SMC1A, RBM28, FDX2, NVL, EXOSC8, H2BC11, RPF1, IPO11, XRCC5, PRPF18, EIF3G, ANAPC5, SRRT, AFG2A, PDRG1, MYBBP1A, AURKA, DNAJC11, CACTIN, RFC4, GTF2A1, DHFR2, TPT1, PKM, HAUS2,
EIF3E, GNL2, PSMG3, PRC1, NOC4L, ATR, POLR3C, USP10, POP7, EFL1, NMD3, YPEL5, TTI1, ATXN10, DHX9, DDX51, TOP3A, RPS24, ARMC7, RRM2, LSM10, DDX39B, METTL14, RPS6, PMF1-BGLAP,
POLR3D, USP36, MED17, PMF1, RAMAC, GARS1, YTHDC1, INTS2, CEBPZ, MCM6, NOL7, PISD, ORC1, TOMM40, NUDC, DHX38, NOP14, TRAPPC2, INCENP, UTP6, GTF2H2C, THOC1, ZBTB35, NMT1, RPS2,
ZBTB17, SNRNP27, RABGGTA, MCM4, ZNF207, ILF2, H2AC16, CSTF3, MASTL, POLE2, EIF4E, NUP43, RRP7A, HYPK, EWSR1, TBCD, NOP10, TIMM44, CCT5, SMC2, NFYC, PRP4K, SF3A1, RFC3, NHP2,
SRP9, FKBP1A, GTF2H4, SFPQ, CRIPTO, IMP4, NDC80, FCF1, ASH2L, KRR1, NPAT, IFITM3, POLD2, GBF1, MED9, SFSWAP, CEP192, NDUFAB1, CCDC174, SRSF10, DDX5, SEC16A, HSCB, SUGP1, ZNF830,
RRP1, ABCF1, SOD2, NUP188, UTP15, SSX4, EBNA1BP2, KANSL3, TAF1B, SRP72, NOC2L, KRTAP4-11, SRFBP1, SENP6, UBE2S, RTEL1, MED18, DCTN5, INTS3, TMA16, KRTAP5-6, PSMG2, H2BC6, ZC3H8, NDC1,
CINP, BDP1, RRP15, PPP1R11, CEP55, MAX, DIS3, PPP1R7, ZCRB1, TXN, GABPA, CDS2, GINS3, RNF4, RPL28, RNPS1, GTF3C2, PSMC1, ZNF730, SRF, MCM3, METAP1, DTYMK, DNTTIP2, TM9SF3,
PPP2R1A, RBM39, WDR5, NAA10, AK6, SLC2A1, GRWD1, OPA1, HNRNPU, EIF3M, HSP90B1, COPE, CYCS, DNAJA1, SON, PTK2, RBM14, LCMT1, DNMT1, SYF2, DR1, WDR36, GTF2F1, TCERG1, CCDC86,
PRPF6, RBM42, TBCA, RNGTT, GPN3, LCE2B, EIF4G1, EIF1, GEMIN2, NUP107, EEF1G, TAF7, TAF12, ALG1, RBMXL1, SKA3, ACIN1, RTF1, TRRAP, ATP6AP2, PCF11, YY1, WNK1, SLC25A26, EXOC3,
MBTPS2, TP53RK, FUBP1, PABPC1, RNF113A, MED10, AK4, CENPM, BRD8, NOP9, SASS6, BANP, FERMT2, SUPV3L1, TRIM37, SLC25A5, MMS22L, TCEAL7, RPS10, CUL3, DEFB4A, EAPP, CNOT7, RABL2A, GEMIN5,
TTK, POLR1A, TSEN2, CENPN, KIF20A, TPI1, SNRPC, DENR, CCDC59, BMI1, CRLS1, SMARCA5, ERGIC2, RMP24, ATP6V1F, PNO1, GFER, SBNO1, SART1, NCAPG2, RPL35A, PPP1R2, UBA2, ALG10, TMEM258,
UBE2L3, ZMAT5, NOM1, ICE1, TTI2, RPP30, HMGA1, NOP2, UBE2N, CLTC, GAR1, FAR2, NELFA, BUB1B, NAE1, LCE1A, FBXW11, H3-4, NOL8, ZNF141, UNC50, GPKOW, EXOC1, LCE2A, H2AC6,
PPA1, DHPS, PNPT1, H2AC17, CENPT, SNAPC4, MBTPS1, NPM1, CLSPN, HNRNPD, KIF14, NFS1, TRMT5, EIF2S2, TLK2, HAUS8, EMC3, LSM6, DEFB129, BORA, CCAR1, SLC9B1, KIF18A, GTF3C5, GEMIN8,
TSEN54, UBE2C, DUXA, SSB, SDHC, MRPS14, RAB1B, EIF5, RSPH9, GGTLC1, PELO, FBL, CFHR3, NUBP2, INTS5, ING3, TAF8, RPS25, MRPL50, ARPC3, MZT1, PCDH11X, NOP53, XPO1, WDR12,
LIMS4, OGDH, DDX52, TVP23C-CDRT4, INO80, DDX23, PPP1CA, CWC25, RBM48, PFDN5, KNL1, NAA20, PGK1, VIRMA, PWP1, SMARCB1, NUDT4, AGAP6, ANGPTL3, SMARCE1, NDUFB3, C19orf53, KRTAP5-11, TERF1, SNAPC5,
ERVW-1, NSMCE3, CIT, TAF2, NOPCHAP1, LAMTOR3, SKA2, USP37, ACO2, RPP21, CENPK, ZNF335, ZBTB11, SUDS3, TTF1, DNAJC17, ELMO2, CENATAC, EXOC2, ZNF98, KRTAP9-4, ATP6V1D, GGPS1, SLC25A3, C9orf78,
GTF3A, ZNF285, RBM22, MCM10, LCE1F, RPTOR, VMP1, PI4KA, PQBP1, LCE2C, OSBP, TDG, CKS2, NBAS, ETFRF1, ISY1-RAB43, ATP5F1B, TDP1, PGAM1, LCE2D, NDE1, VPS26A, DPPA3, RPN2, H2BC13,
LLPH, ZNG1C, IST1, AHCYL1, GOLGA6A, DSCR4, LIMS3, EIF5B, CXXC1, NUP42, EIF4H, ZNF486, COG2, RANBP2, ISY1, THAP5, WDR46, GTF2H1, PELP1, PTTG1, UBE2NL, COG4, MRPS25, IARS2, SNRNP48,
EGR2, NELFE, RTRAF, CRCT1, NUMA1, PRDX3, SETD1A, ANAPC11, RPAP3, GAK, MPPE1, ATP5PO, CIAO1, H2BC8, ZNF658, DCTN3, ESCO2, KIFBP, DDX27, FAM25A, RNF103-CHMP3, DNLZ, ZC3H13, ZC3H18, KPNA4,
STRAP, TUBE1, ZNHIT3, HUWE1, SLC35A3, H2BC5, POLR1D, RPGRIP1L, KRTAP21-1, DHFR, CAND1, LRPPRC, LGALS9, ZNF143, VTI1B, UTP18, KRTAP5-8, SPDYE1, POTEJ, DNAJC8, TPTE2, URB2, CTAG1B, ST3GAL1, TIMELESS,
SMS, RPP40, NCAPD3, ATP5PB, HTATSF1, PNISR, H3C14, POTEI, GET1, PSMC5, XPO4, BRAP, SMC3, CRKL, THAP11, POLE, E4F1, ACSL3, RPAP2, YJU2B, MICOS10, CHCHD3, POLRMT, KRTAP4-2, QRSL1,
DDX46, EIF3J, PUM1, APOBEC4, PSMC2, EIF2B1, DDX49, HMGN5, GPHRA, KANSL1, DGCR8, UQCRH, CHD8, PARL, TAF3, TELO2, HSPA5, IGLON5, NFYA, ZZZ3, NUFIP1, ATP5F1C, GML, C12orf71, POC1B-GALNT4,
ACTR3, TMEM242, GTF3C3, VPS35, NUP35, TIMM22, XRCC3, NUP54, ACTG1, YWHAE, ZNF91, PALS2, SNIP1, ZNF428, TAF1D, ATP6V0B, ZNHIT6, RFC1, ZRANB2, DNM1L, DDX11, CFDP1, DSN1, LIN52, PDPK1,
RNF40, NRBF2, TCOF1, YWHAZ, MRPL47, MAPK1, GON4L, PFN1, SREK1IP1, MRPS18A, CHMP4B, ZNHIT1, WDR7, H2AJ, TLN1, TIMM9, BCCIP, ACTB, HIRA, AFG2B, KDM5C, NAPG, DDX59, UQCRB, LYRM2,
HDAC3, FNTB, ARPC4, ESF1, PDCL, LIAS, MRPL41, TPRKB, DAP3, RPS19BP1, P2RY10, GMNN, PFDN1, HEPN1, WDR45, SIGLEC11, TAF10, GLE1, ZNF273, FAIM, NDUFB9, RBM8A, PRAMEF7, CDCA5, ADH5,
ELP4, RAP1B, ATP5PD, TIPARP, ZKSCAN5, KIF4A, POTEG, NDUFA12, SLF2, GMPS, INTS1, ZNF236, RIC1, 729574, YRDC, URB1, NRBP1, MRPS11, CEND1, PRDM10, MED21, MTFMT, TADA2A, SLBP, ACLY,
PTPA, RPL36AL, SLC31A1, GIGYF2, NHLRC2, POLR3G, COP1, LSM14A, RAD1, PPP4R1, GLRX, RFPL2, POLR1H, DSG2, OTOP1, USP8, MRPS6, ADSS2, VPS13D, NFYB, POLA1, CDC40, GNAQ, CPSF6, RGS13,
GTF3C4, PRDX2, PXN, DMRTC1, GET3, HIKESHI, DEFB128, PSMG1, PYURF, DRD5, PPP6C, MED8, UBE2D2, KRTAP5-1, PMPCA, POC1B, BRD7, TWF1, WFDC9, PAXBP1, ZNF429, COX7B, FAM168A, MED7, PYROXD1,
H4C11, EIF5AL1, ATP5MGL, VDAC2, AKTIP, PTMA, KAT5, CAB39, HNRNPF, ZNF441, SVBP, ZNF85, RRAGC, SLC39A7, APTX, KCTD9, HMGB3, SLC7A5, MIMS1, USE1, SURF6, CIAO2A, ZMAT2, SPRR2G, YES1,
MFN1, DROSHA, RAB28, IPO7, SRRM1, NDUFA5, MAEA, SSX2, RAPGEF4, ELP2, VPS72, SCGB1C1, RRP36, PLA2G10, MRPL36, MRPL37, KRTAP12-4, IL33R, ATP23, H2AC7, SLC39A10, RAD51C, MTRF1L, MSL1, TRIM49D1,
CHD4, CD8B, LRRC72, WBP1, DOLPP1, CIAO2B, ACSM3, CHORDC1, PPP4R3A, CMC1, ATP6V0D2, TIMM10, EIF4B, RLIM, CYFIP1, SSX1, PIGY, TFB2M, UTP3, BRAT1, TAMM41, FDXR, NACA2, GCNT3, LENG8,
NT5C3A, NCAPH, NXF1, C5orf15, SPRYD4, BACC1, OCM, NIPBL, ZNF284, CHST8, NSUN4, PDS5A, IK, KIAA1143, FAM91A1, INTS10, TFAM, VN1R1, RPL26L1, NXF2, CSF3, TNPO1, NFKBIE, SRPRB, SLC25A38,
FTH1, POLR1G, NDUFA3, OSTC, EMC7, NAA30, DPH3, SUGT1, SLC7A1, PDCD5, COQ7, DDX55, CCDC144A, MRPL28, TBC1D10B, BCAP29, ZNF385A, EIF1AY, YARS2, NFE2L3, CIRSR, WDR41, PHF10, TMEM167A, HYDIN,
EEF2KMT, SEC62, POC1A, CDCA2, MRPS5, C6orf89, ZFC3H1, AP1S2, GEMIN6, NKAPD1, TYW1, VTA1, UBE2V1, YEATS2, NELFCD, COX20, HSF2BP, CCDC144NL, ARPC2, HSD17B7, MIS18BP1, TBP, HAX1, LMNA, SKIC8,
WDR24, MRPS35, TTF2, SARS2, CIAPIN1, SERBP1, MST1, POU2F1, COXFA4, MLST8, LGALS9C, SSX5, TMEM123, MRPL14, FIBCD1, PGAP6, RANBP1, CKAP2, INTS8, ZNF813, DDX1, UPK3BL1, PCDHA3, USP7, HSP90AB1,
METAP2, ZNF850, NEK3, PRPF39, MT1B, EIF4E3, SNRNP40
